Organism: Homo sapiens
Source: DSigDB
Evidence: expression signature from Connectivity Map microarrays

Down in HL60 cells (1):
SLC16A3

Up in MCF7 cells (8):
- NUPR1 (nuclear protein 1, transcriptional regulator)
- SLC7A11 (solute carrier family 7 member 11)
- DDIT3 (DNA damage inducible transcript 3)
- DDIT4 (DNA damage inducible transcript 4)
- PCK2 (phosphoenolpyruvate carboxykinase 2, mitochondrial)
- GDF15 (growth differentiation factor 15)
- INHBE (inhibin subunit beta E)
- CHAC1 (ChaC glutathione specific gamma-glutamylcyclotransferase 1)

Down in PC3 cells (12):
ATP6V1A DDX3X EXOC5 MAT2A MET MSH6 NFRKB PRP4K SENP2 TAF9B TMED2 XPO7

Up in PC3 cells (2):
- DSC2 (desmocollin 2)
- RPS11 (ribosomal protein S11)

Compound: meclozine
